Gene set: CPC006 NCIH1694 6H-ym-155-0.31
Species: Homo sapiens
Database: Enrichr library LINCS L1000 Chem Pert
Set type: genes differentially expressed after treatment with a drug or compound
Resource: https://clue.io/

Up-regulated or higher (108):
BMP3, GJD2, GOLGA2, CHRD, DTNB, ZNRF4, HTRA1, ZSCAN16, IFNW1, ZW10, ALDH3A2, ZNF839, ZNF783, ZZZ3, CUL5, ESR1, CD44, LHFPL6, GTF2E2, EIF2S2, CNMD, AASS, NRF1, ZSCAN12, ITGB5,
RAB2A, LDB3, CDK16, EMC1, CRAT, ZNHIT1, ASAP2, OGDH, HBB, KCNK10, DPF2, ZZEF1, POU3F2, CLU, ENSA, INHBE, ZRSR2, ZYX, DNTTIP2, ZNHIT6, GNG13, DUSP3, LILRA6, DOCK6, NPR2,
KDR, CD80, COCH, MIA2, PSMD10, FAM131B, TMED10, CALU, JUN, ABR, IDH2, NEU2, BAZ2A, POLR1HASP, ITCH, HCG4B, CEP68, ZNF329, EIF4B, ADRA2B, PMAIP1, DDAH1, EDA, ITPR1, ACTG1,
ZNF79, NALF2, ADRB2, ITGB6, PLEKHH3, YIF1B, NRG1, ADH5, ZNHIT2, ZPBP, MISP, PTPRO, ZNF93, AGRN, LAGE3, PTPRC, NR3C1, MIIP, TNFRSF11B, AAK1, WASHC3, GOLPH3, ABCC8, DNAH3, ZNF84,
NPHS1, GHRHR, AHSA1, CEP164, ZP2, SEC23A, ANXA2P1, CYB561

Down-regulated or lower (40):
- AASDHPPT (aminoadipate-semialdehyde dehydrogenase-phosphopantetheinyl transferase)
- ABCD1 (ATP binding cassette subfamily D member 1)
- ALDH3B1 (aldehyde dehydrogenase 3 family member B1)
- ANGPT2 (angiopoietin 2)
- AQP1 (aquaporin 1 (Colton blood group))
- ATP2A3 (ATPase sarcoplasmic/endoplasmic reticulum Ca2+ transporting 3)
- ATP6V0C (ATPase H+ transporting V0 subunit c)
- BBS7 (Bardet-Biedl syndrome 7)
- BIRC3 (baculoviral IAP repeat containing 3)
- BPIFA1 (BPI fold containing family A member 1)
- CALY (calcyon neuron specific vesicular protein)
- CAPZB (capping actin protein of muscle Z-line subunit beta)
- CDC25A (cell division cycle 25A)
- CDK10 (cyclin dependent kinase 10)
- CETN3 (centrin 3)
- CMA1 (chymase 1)
- CMAS (cytidine monophosphate N-acetylneuraminic acid synthetase)
- COPS8 (COP9 signalosome subunit 8)
- CRB1 (crumbs cell polarity complex component 1)
- CST6 (cystatin E/M)
- DCTN1 (dynactin subunit 1)
- DNAH9 (dynein axonemal heavy chain 9)
- DYNC1LI2 (dynein cytoplasmic 1 light intermediate chain 2)
- EGFR (epidermal growth factor receptor)
- EIF4G3 (eukaryotic translation initiation factor 4 gamma 3)
- ELAVL1 (ELAV like RNA binding protein 1)
- ETHE1 (ETHE1 persulfide dioxygenase)
- GTF2IRD1 (GTF2I repeat domain containing 1)
- ITM2B (integral membrane protein 2B)
- KDM5A (lysine demethylase 5A)
- KIF18B (kinesin family member 18B)
- MMP2 (matrix metallopeptidase 2)
- OR10J1 (olfactory receptor family 10 subfamily J member 1)
- PSMD2 (proteasome 26S subunit ubiquitin receptor, non-ATPase 2)
- PTPRJ (protein tyrosine phosphatase receptor type J)
- TSPAN4 (tetraspanin 4)
- YJU2 (YJU2 splicing factor homolog)
- ZNF473 (zinc finger protein 473)
- ZNF821 (zinc finger protein 821)
- ZNF83 (zinc finger protein 83)
